# Genes Associated With Increased H3K27ac Signals In HD Patients Vs Control PMID30811995

Organism: Mus musculus
Source: Enrichr library HDSigDB Mouse 2021
Set type: gene signatures collected for Huntington's disease research
Resource: https://www.hdinhd.org/

Genes (63):
Sema4b, Pkd1l1, Aqp1, Tnfrsf1a, Tnfrsf1b, Prodh, Sorcs2, Nrp2, Nebl, Nmt1, Tnr, Ascc2, Adcyap1r1, Sh3rf1, Lamc3, Farp1, Spock1, Kcne2, Col27a1, Ntrk3, Kcnip3, Spidr, Pcbd1, Itga11, Krt7,
Sdk2, Septin9, Crhr1, Klhdc8b, Nfatc1, Rasl12, Psapl1, Acot11, Ccdc33, Irag1, Mt4, Cntfr, Adcy2, Ranbp3l, Dtx1, Cpsf4l, Camk2g, Nptx2, Zbtb16, Cdc42ep4, Acsbg1, Fkbp5, Vsir, Itga7, Vac14,
Adamts10, Tns1, Fbln1, Slc44a3, Vwf, Slc1a2, Sppl2c, Cpsf7, Bag3, Fam107a, Hif3a, Rgma, Togaram2

Study: PMID:30811995
